# PELO

Organism: Homo sapiens
Source: Harmonizome dataset LINCS L1000 CMAP CRISPR Knockout Consensus Signatures
Set type: gene perturbation
Association: gene-gene associations by differential expression of gene A following perturbation of gene B
Measurement: gene expression by L1000 assay

pelota homolog (Drosophila). This gene encodes a protein which contains a conserved nuclear localization signal. The encoded protein may have a role in spermatogenesis, cell cycle control, and in meiotic cell division. [provided by RefSeq, Jul 2008] (NCBI Entrez Gene Database, 53918)

Increased expression (249):
TMEM176B, ADIRF, KRT18, MGLL, CA2, RNASE1, CLU, MMP2, C1QA, C1QB, ID1, CPM, TNNT1, MT1E, ACKR3, SERPING1, PEG10, PTGER4, CXCL9, NFKBIE, SELENBP1, CCN2, MAGEA3, PODXL, NID1,
CD14, IGFBP2, RGCC, CYP4B1, GBP2, BLTP2, EIF5, CCNA2, SST, ATF3, RTN2, MT1G, FUT1, BST2, VSIG4, EMP1, MEST, OBSL1, CLIC5, ASS1, MECOM, IFITM2, SAMSN1, LCP1, TOX,
CXCR4, ALB, PLXND1, IFITM3, NIT1, SLC38A1, BRD4, GAB2, ANPEP, KRT8, MT1H, ARNT2, EZR, ABCG1, ARHGDIB, ARG2, UCP2, EXT1, FOLR1, CRK, BSG, CBS, GSTA1, SUPV3L1, H1-2,
TMSB15A, CD93, WARS1, MT2A, CTSS, CD163, PXDN, GPR37, LRRFIP1, KDM5D, TMEM176A, CDKN1A, CARD10, TPPP3, SEC14L1, IFITM1, DHRS2, SPON1, PLK1, FZD5, PCSK6, INSR, MMP10, MET, BMP2,
TMPRSS4, FKBP4, GRAMD2B, GBP1, EFNA1, MS4A4A, HLA-DQA1, SLC43A3, ORC1, PLD3, MB, SHC1, MT1F, IDO1, MIR22HG, CLCA4, CDH1, RPS4Y1, PGBD5, CXCL10, STEAP3, EPS8L2, PCK2, PTPRC, PRSS23,
VWF, TCTA, GRB7, TCIM, BTBD3, NDUFS2, SLC14A1, CD55, MT1HL1, INHBB, SIRT3, ACTN4, CSF1R, PELI1, GIMAP6, DDX21, PCDH17, ZBED2, YTHDF1, MT1X, TSPAN12, MCF2L, FCGR2A, OXA1L, YES1,
ID3, TAGLN, EEF1A2, LAMP3, TGFB1, OLR1, CPE, IL32, SDC2, TADA2A, RIMS3, LMNA, FGF9, ZYX, TMT1A, TESK1, S100A14, CHP1, TFF3, GDE1, BRD2, DEPP1, LAMP1, WASF2, CYP2J2,
HSD11B2, KLF6, CYC1, FSCN1, IL15RA, TOR4A, PCK1, CD53, PHLDA1, MDFIC, RFTN1, ANOS1, XPO7, MAN2A1, TUBB2B, PTTG1IP, F13A1, HOXB2, AMOTL2, CYP2B6, SPP1, EHD4, SH3BP4, CDH5, RHOBTB3,
RND3, CLDN7, SOWAHC, TPBG, MPPED2, ADH1C, CSRP2, CP, BCAT2, RAD23A, DSE, SIK1, FBXL12, PFKFB3, SLC20A1, SERPINB9, ACTB, FGFR2, IRAK1, COL3A1, CLEC3B, TICAM1, CRABP2, TAP1, DDX3Y,
EIF5B, CD9, ITGB2, SH3BGRL3, PFDN2, BCL2L2, NFE2L1, TUBB3, GNAI2, LAMB3, SOX11, TRIP6, KLF7, PEA15, CMAHP, SLC6A8, CERS2, CYP2A6, SDC4, MFAP2, GNAO1, CACNA2D2, TMBIM6, RUNX3

Decreased expression (250):
LCN2, S100P, TCN1, STEAP1, CXCL5, CXCL8, LTF, OLFM4, XIC, MMP7, QPCT, SVIL, CDCA4, ADI1, SPOCK1, PDZK1IP1, NIBAN1, PRG2, PLOD2, CENPU, CYP1B1, CKS2, DIPK1A, NOTCH2NLA, DEGS1,
BCL2A1, DEFA4, SCG5, MPO, NUSAP1, IKBKE, ADD3, LXN, DKK1, NID2, KRCC1, F5, TNFSF13B, ADO, DES, TNIK, MEIS2, RRM2, KCNJ16, RGS2, SRPX, RGS4, PDZRN3, NKX3-1, VRK1,
SFRP1, STK10, CRISP3, SERINC5, NUDT11, CTSK, PPP3CA, SEC31A, SORD, PCP4, CCNB1, ECHDC2, AMDHD2, G3BP2, APOD, RLIG1, PCNA, SUCO, CAMP, ALDH1A3, TESC, ARG1, OSBPL8, KLHL21, NME4,
RAMP1, TMEM106B, PPP3CB, NR0B1, SH3BGRL, ZBTB20, MAD2L1, PHTF2, MSRB2, PRKACB, AGL, CALML5, CLC, SNX3, EFR3A, PIK3R1, S100A7, RNASE3, ENC1, PTPRCAP, CTSG, KYNU, GYG1, RARRES1, RPS25,
TSNAX, SMC1A, TSLIG3A, AZU1, HMGB2, MSMB, BIN1, BMI1, TXNDC9, MAGED1, PPA2, ABHD14A, GATA6, WIPF1, COPS4, RRAGD, LONP2, NSL1, CXCL1, CNTN1, GPRASP1, CCNG1, FOXC1, TM4SF4, OAT,
TM4SF20, WASHC3, TMX4, S100A12, TNFAIP8, COL4A5, TMC5, LYRM1, GOLGA8H, PLN, ELANE, PSPH, FAM162A, TSPYL5, CD48, KLK11, EAPP, PYCARD, HBB, INTS6, ACP3, CSTA, OAS1, CST7, RPL36,
WASHC4, HS3ST1, COMMD3, YPEL5, SAR1B, PF4, TENT5C, CAMLG, DIMT1, PPFIBP1, PIP, WNT5A, HAS2, BCL11B, BUB3, TCF7, PAPPA, SH3YL1, RNASE2, GREB1, HOXC6, DMTF1, IL6ST, EIF4B, PPBP,
VPS13A, ZMYM2, FCN1, CRELD2, CASP10, IGLL1, C1GALT1, CCL15, FGR, SLC30A5, DMBT1, NTS, IFT25, MATN2, P4HA1, ANP32E, RACGAP1, PHF11, CMPK1, NSA2, CLINT1, SAR1A, KLK3, PRKD1, CNN1,
TYRP1, PGLYRP1, CETN2, BAG2, KLF2, GCA, S100A9, R3HDM2, SLC44A4, KRT15, PTBP2, SLC22A3, VLDLR, CGRRF1, MLPH, SNHG32, AKR1B1, DUOX2, KLK2, NPRL2, AKR1B10, OGA, PJA2, CCNI, AGA,
GLA, KDELR3, BTBD1, CRYM, ACTR6, RETN, MS4A1, COL11A1, EXTL2, MGAM, ROBO1, UBE2E1, RPL23AP7, MORF4L1, RPS17, SKIC3, LYZ, MYBL1, NELL2, ZDHHC17, AFF1, RUFY3, ZNF84, ANXA6, DPEP1

Link: https://ncbi.nlm.nih.gov/gene/53918
